Increased/decreased resistance to virus in Vero-E6|VERO C1008, Virus: SARS-CoV-2 (isolate USA-WA1/2020) 0.1 MOI
Chlorocebus sabaeus, BioGRID ORCS

The viral screen identified genes that confer resistance (pro-viral) or sensitization (anti-viral) when targeted by sgRNAs, with a minimum FDR of 0.03 for non-targeting controls. These are indicated by a positive Z-score for enrichment (pro-viral genes knocked out) or depletion (anti-viral genes knocked out), respectively.

Cells: Vero-E6|VERO C1008 (African green monkey kidney cell line)
Setup: Virus Exposure, 7 Days, Virus: SARS-CoV-2 (isolate USA-WA1/2020) 0.1 MOI
Phenotype: response to virus
Library: CRISPRn subpool library (CP1564) (Wilen, 2020) (CRISPRn, knockout, Cas9-v2)
Format: Pool, positive and negative selection
Genes scored: 729
Analysis: Delta Z scores
Hit criterion: Score.1 (Z-score) > 2.17 OR Score.1 (Z-score) < -2.17
Study: Wei J (2020), PMID 33147444

Hits (188):
- ACE2: Z-score 13.1
- PCBD1: Z-score 11.2
- CTSL: Z-score 10
- ARID1A: Z-score 9.93
- PHIP: Z-score 9.54
- KMT2D: Z-score 9.5
- STK11: Z-score 9.23
- SMARCA4: Z-score 9.16
- KDM6A: Z-score 7.18
- SMARCB1: Z-score 6.98
- DPF2: Z-score 6.42
- ELOA: Z-score 6.38
- DYRK1A: Z-score 6.32
- JMJD6: Z-score 6.04
- PHF6: Z-score 5.99
- RAD54L2: Z-score 5.91
- EP300: Z-score 5.87
- TRAF3: Z-score 5.84
- SUV39H2: Z-score 5.66
- RPS11: Z-score 5.63
- PDAP1: Z-score 5.57
- UBXN7 (UBX domain protein 7): Z-score 5.52
- ZC3H15: Z-score 5.35
- CAB39: Z-score 5.33
- SRRD: Z-score 5.33
- TRIM28: Z-score 5.25
- ELP3 (elongator acetyltransferase complex subunit 3): Z-score 4.85
- SIK1B: Z-score 4.71
- SIK1 (salt inducible kinase 1): Z-score 4.71
- OTUD6B: Z-score 4.66
- LDB1: Z-score 4.5
- ZNF628: Z-score 4.47
- SIAH1: Z-score 4.44
- SMARCE1: Z-score 4.33
- HAT1: Z-score 4.25
- LOC645181: Z-score 4.06
- EIF4G2: Z-score 4.06
- SMARCC1: Z-score 4.02
- SPTY2D1: Z-score 3.94
- GEMIN8P4: Z-score 3.88
- LOC107984655: Z-score 3.86
- SLC4A4: Z-score 3.85
- NAA40: Z-score 3.8
- PI4KB: Z-score 3.72
- LOC100287653: Z-score 3.6
- MMS19: Z-score 3.6
- SMARCD2: Z-score 3.58
- FNTB: Z-score 3.49
- SMAD5: Z-score 3.47
- SMG5: Z-score 3.42
- ACVR1B: Z-score 3.36
- EIF3CL: Z-score 3.13
- EIF3C: Z-score 3.13
- C2H20orf202: Z-score 2.91
- H2AZ1: Z-score 2.9
- HMGB1P4: Z-score 2.76
- TRMT6: Z-score 2.73
- IER5L: Z-score 2.7
- SMAD4: Z-score 2.65
- ACVR1: Z-score 2.64
- HMGB1: Z-score 2.63
- CDK7: Z-score 2.62
- TRMT61A: Z-score 2.5
- RING1: Z-score 2.44
- IDI2-AS1: Z-score 2.43
- DDX1: Z-score 2.41
- PRDX1: Z-score 2.39
- H3-5: Z-score 2.32
- UPF2 (UPF2 regulator of nonsense mediated mRNA decay): Z-score 2.31
- LEFTY3: Z-score 2.3
- MRPS33: Z-score 2.26
- PCGF1: Z-score 2.24
- PDCL3P7: Z-score 2.18
- PDCL3P2: Z-score 2.18
- PDCL3P1: Z-score 2.18
- NO_SITE_13: Z-score 2.18
- SSBP1: Z-score -2.21
- TAF13: Z-score -2.23
- DDX42: Z-score -2.23
- TRIM33: Z-score -2.24
- AAGAB: Z-score -2.24
- ADAT3: Z-score -2.27
- EMC2 (ER membrane protein complex subunit 2): Z-score -2.29
- PIGB: Z-score -2.33
- NUDCD3: Z-score -2.35
- POLR1E: Z-score -2.36
- RBM10: Z-score -2.36
- RBX1: Z-score -2.38
- OSGEP: Z-score -2.4
- PIGC (phosphatidylinositol glycan anchor biosynthesis class C): Z-score -2.41
- PIGH: Z-score -2.43
- VPS13D: Z-score -2.44
- NO_SITE_7: Z-score -2.45
- EMC7: Z-score -2.46
- ELP6: Z-score -2.49
- SMG9: Z-score -2.49
- NO_SITE_11: Z-score -2.5
- STN1: Z-score -2.53
- PPP1R8: Z-score -2.56
- G6PD: Z-score -2.57
- TOMM20P1: Z-score -2.57
- PYROXD1 (pyridine nucleotide-disulphide oxidoreductase domain 1): Z-score -2.58
- VTA1: Z-score -2.59
- POTENTIALLY_ACTIVE_2: Z-score -2.62
- MAPK1: Z-score -2.63
- SRSF7 (serine and arginine rich splicing factor 7): Z-score -2.66
- MRPS27: Z-score -2.71
- METTL16: Z-score -2.77
- EMSY: Z-score -2.79
- LARS2: Z-score -2.79
- TOPORS: Z-score -2.82
- PGAP2: Z-score -2.83
- POTENTIALLY_ACTIVE_4: Z-score -2.85
- TARDBP: Z-score -2.85
- GTF3C4: Z-score -2.96
- PSME3: Z-score -2.98
- PIGO (phosphatidylinositol glycan anchor biosynthesis class O): Z-score -2.99
- MED25: Z-score -3
- DNAJC11 (DnaJ heat shock protein family (Hsp40) member C11): Z-score -3.02
- RNASEH2B: Z-score -3.04
- TPI1: Z-score -3.06
- DSCC1: Z-score -3.12
- IPO5: Z-score -3.13
- E2F4: Z-score -3.19
- MRPL2: Z-score -3.19
- E2F3: Z-score -3.22
- PPA1: Z-score -3.25
- ADAM17: Z-score -3.26
- ASF1A: Z-score -3.28
- FEN1: Z-score -3.3
- EARS2: Z-score -3.33
- DAZAP2: Z-score -3.39
- XRCC3: Z-score -3.42
- TWNK (twinkle mtDNA helicase): Z-score -3.45
- RUNX1: Z-score -3.54
- NXT1: Z-score -3.59
- ADSL: Z-score -3.62
- LEO1: Z-score -3.64
- FH: Z-score -3.72
- SETDB1: Z-score -3.75
- ELP2 (elongator acetyltransferase complex subunit 2): Z-score -3.79
- VRK1: Z-score -3.82
- LOC112268131: Z-score -3.83
- CCNH: Z-score -3.9
- MVD: Z-score -3.91
- UROD: Z-score -3.97
- ORC3: Z-score -4.05
- NMT1 (N-myristoyltransferase 1): Z-score -4.08
- NDOR1: Z-score -4.1
- MED16: Z-score -4.2
- TOMM20P4: Z-score -4.24
- TARDBPP2: Z-score -4.25
- UBA6: Z-score -4.36
- CABIN1 (calcineurin binding protein 1): Z-score -4.5
- RCOR1: Z-score -4.51
- TRIP12: Z-score -4.53
- CAD: Z-score -4.63
- TKT: Z-score -4.69
- BIRC6: Z-score -4.84
- FDXR: Z-score -4.87
- USP34: Z-score -4.89
- GMPS: Z-score -4.99
- HEMK2 (HemK methyltransferase 2, ETF1 glutamine and histone H4 lysine): Z-score -5.08
- WRAP53: Z-score -5.15
- PIAS2: Z-score -5.22
- H1-4: Z-score -5.28
- SMARCA5: Z-score -5.33
- KDM3B: Z-score -5.34
- ASB7 (ankyrin repeat and SOCS box containing 7): Z-score -5.45
- RPE: Z-score -5.49
- RPEL1: Z-score -5.5
- CHD7: Z-score -5.5
- KDM1A: Z-score -5.53
- LOC103230584: Z-score -5.54
- NKRF: Z-score -5.59
- NONO: Z-score -5.75
- MNAT1: Z-score -5.8
- FBXO42: Z-score -5.89
- ELL: Z-score -6.01
- ZNF250: Z-score -6.04
- JUN (Jun proto-oncogene, AP-1 transcription factor subunit): Z-score -6.12
- KAT14: Z-score -6.21
- FBXO22: Z-score -6.57
- ZMYM2: Z-score -8.46
- UBR4: Z-score -9.06
- PIAS1: Z-score -9.2
- ATRX: Z-score -11.2
- HIRA: Z-score -11.5
